delsoline-2513
Homo sapiens, Harmonizome dataset CMAP Signatures of Differentially Expressed Genes for Small Molecules

Set type: small molecule perturbation
Association: gene-small molecule associations by differential expression of gene following small molecule perturbation
Measurement: gene expression by microarray

Increased expression (99):
- MXD4 (MAX dimerization protein 4)
- DPT (dermatopontin)
- IFITM1 (interferon induced transmembrane protein 1)
- KCND3 (potassium voltage-gated channel subfamily D member 3)
- LMOD1 (leiomodin 1)
- NFATC1 (nuclear factor of activated T cells 1)
- RBBP9 (RB binding protein 9, serine hydrolase)
- GNAL (G protein subunit alpha L)
- POU1F1 (POU class 1 homeobox 1)
- H2BC11 (H2B clustered histone 11)
- FBP1 (fructose-bisphosphatase 1)
- SAA3P (serum amyloid A3, pseudogene)
- LY6G6C (lymphocyte antigen 6 family member G6C)
- TADA3 (transcriptional adaptor 3)
- TK2 (thymidine kinase 2)
- H3C8 (H3 clustered histone 8)
- ICOSLG (inducible T cell costimulator ligand)
- PHLDA1 (pleckstrin homology like domain family A member 1)
- LY6D (lymphocyte antigen 6 family member D)
- VPS53 (VPS53 subunit of GARP complex)
- RTL8A (retrotransposon Gag like 8A)
- TRIM31 (tripartite motif containing 31)
- OR1G1 (olfactory receptor family 1 subfamily G member 1)
- IFNA8 (interferon alpha 8)
- MARK2 (microtubule affinity regulating kinase 2)
- PPP1R2C (PPP1R2 family member C)
- PCDH9 (protocadherin 9)
- ROCK2 (Rho associated coiled-coil containing protein kinase 2)
- CALB1 (calbindin 1)
- VCX2 (variable charge X-linked 2)
- WNT16 (Wnt family member 16)
- YWHAH-AS1 (YWHAH antisense RNA 1)
- TJP3 (tight junction protein 3)
- KIR2DS1 (killer cell immunoglobulin like receptor, two Ig domains and short cytoplasmic tail 1)
- IGFBP3 (insulin like growth factor binding protein 3)
- ZFHX2 (zinc finger homeobox 2)
- RBPMS (RNA binding protein, mRNA processing factor)
- VIP (vasoactive intestinal peptide)
- GRIA3 (glutamate ionotropic receptor AMPA type subunit 3)
- GSPT1 (G1 to S phase transition 1)
- ITPK1 (inositol-tetrakisphosphate 1-kinase)
- NTRK3 (neurotrophic receptor tyrosine kinase 3)
- ALDOB (aldolase, fructose-bisphosphate B)
- TLK1 (tousled like kinase 1)
- MID1 (midline 1)
- IL1R1 (interleukin 1 receptor type 1)
- INTS15 (integrator complex subunit 15)
- PRM2 (protamine 2)
- PLK3 (polo like kinase 3)
- RUFY3 (RUN and FYVE domain containing 3)
- SENP7 (SUMO specific peptidase 7)
- STS (steroid sulfatase)
- GLS (glutaminase)
- ZNF286A (zinc finger protein 286A)
- RAB27B (RAB27B, member RAS oncogene family)
- KDM4B (lysine demethylase 4B)
- PML (PML nuclear body scaffold)
- AGGF1 (angiogenic factor with G-patch and FHA domains 1)
- HSD3B1 (hydroxy-delta-5-steroid dehydrogenase, 3 beta- and steroid delta-isomerase 1)
- HNF1B (HNF1 homeobox B)
- CDC42BPA (CDC42 binding protein kinase alpha)
- KCNMB2 (potassium calcium-activated channel subfamily M regulatory beta subunit 2)
- LPP (LIM domain containing preferred translocation partner in lipoma)
- KAZN (kazrin, periplakin interacting protein)
- PTCRA (pre T cell antigen receptor alpha)
- NR1I3 (nuclear receptor subfamily 1 group I member 3)
- NR2F1 (nuclear receptor subfamily 2 group F member 1)
- SCGB2A1 (secretoglobin family 2A member 1)
- KRIT1 (KRIT1 ankyrin repeat containing)
- LILRB3 (leukocyte immunoglobulin like receptor B3)
- LRP1 (LDL receptor related protein 1)
- GRIP2 (glutamate receptor interacting protein 2)
- SLCO1A2 (solute carrier organic anion transporter family member 1A2)
- PRDM1 (PR/SET domain 1)
- CD8B (CD8 subunit beta)
- RIBC2 (RIB43A domain with coiled-coils 2)
- BMP8B (bone morphogenetic protein 8b)
- ENTPD5 (ectonucleoside triphosphate diphosphohydrolase 5)
- GABBR2 (gamma-aminobutyric acid type B receptor subunit 2)
- ERBB2 (erb-b2 receptor tyrosine kinase 2)
- CDC14B (cell division cycle 14B)
- SMURF1 (SMAD specific E3 ubiquitin protein ligase 1)
- SORCS3 (sortilin related VPS10 domain containing receptor 3)
- TMPRSS2 (transmembrane serine protease 2)
- GUCA1B (guanylate cyclase activator 1B)
- GRPR (gastrin releasing peptide receptor)
- GSTA1 (glutathione S-transferase alpha 1)
- SCG2 (secretogranin II)
- KCNK12 (potassium two pore domain channel subfamily K member 12)
- KCNMB3 (potassium calcium-activated channel subfamily M regulatory beta subunit 3)
- GAB1 (GRB2 associated binding protein 1)
- TFR2 (transferrin receptor 2)
- PPP1R26 (protein phosphatase 1 regulatory subunit 26)
- CHRNA9 (cholinergic receptor nicotinic alpha 9 subunit)
- GRAMD2B (GRAM domain containing 2B)
- CAMSAP2 (calmodulin regulated spectrin associated protein family member 2)
- ZFTRAF1 (zinc finger TRAF-type and ring finger containing 1)
- NCR2 (natural cytotoxicity triggering receptor 2)
- CD40 (CD40 molecule)

Decreased expression (98):
ACADS, ACTR3B, ACTR8, ADA2, ADAM15, ALKBH4, APBB1IP, APOH, ARG1, ASPN, ATG10, BAG4, BTBD18, C5, CCT6B, CD70, CDHR2, CDKN1A, CROT, CX3CR1, DDX60, DNAH17, DNAJA4, DNAL4, DNASE1L1,
DZANK1, EEF1AKMT3, EFNA3, ENO3, ERCC4, FAM3A, FANCC, FKBP14, FOXN2, GBP2, GJA1, H2AC14, HAAO, HIRA, HP, IFNA14, IGFBP4, INO80D, IPPK, KCNK5, KMT5A, LIME1, LRCH1, ME3, MINAR1,
MRAS, MRM1, MRNIP, MTG1, MTMR12, MYBPH, MYL5, NOL10, NPM3, NT5M, NUDT2, PCDH12, PGP, PIAS3, PIGL, PIP, PLA2G15, PLEKHA5, PLEKHG6, PLTP, PODXL2, RAPGEFL1, RHBDF2, RNF25, RPL13P5,
RTL8C, SCUBE3, SERINC5, SLC2A6, SNX15, SNX16, STAG3L4, STX1A, SULT1B1, TAF13, TEC, THBS3, TMEM134, TOM1, TRPV1, TTLL1, VEGFC, WDR62, YY2, ZC3H12A, ZCWPW1, ZNF408, ZNF768
